Organism: Homo sapiens
Source: Enrichr library Sciplex Drug Perturbation Signatures 2025
Set type: genes differentially expressed after treatment with a drug or compound
Resource: https://jaspar.elixir.no/

Up-regulated or higher (499):
ABAT, ABHD2, ABI2, ABTB2, ADAM17, ADAMTS19, ADAR, ADGRG6, AEBP2, AGO2, AGR2, AHCYL2, AHNAK, ANAPC5, ANKRD12, ANKRD17, ANKRD50, ANXA7, AP1S1, AP2M1, AP3S1, APLP2, APOLD1, APP, APRT,
ARB2A, ARFGEF1, ARHGAP12, ARHGAP29, ARHGAP5, ARHGEF4, ARID2, ARL15, ARL6IP1, ARSD, ARSG, ARTN, ASCC1, ASCC3, ASH1L, ASPM, ASTN2, ATF7IP2, ATG16L1, ATP5MC2, ATRX, ATXN3, ATXN7, AURKA, B3GALNT1,
BABAM2, BARD1, BASP1, BCAS1, BCKDHB, BCL2L1, BLTP2, BRAF, BRD10, BRD2, BRD3, BST2, CAAP1, CACNG4, CALM1, CALM2, CALR, CAND1, CAPN8, CASK, CCDC170, CCND1, CCT2, CCZ1B, CDPF1,
CDV3, CEACAM6, CELSR2, CENPE, CHCHD3, CHLSN, CINP, CLDN4, CLSTN2, CLU, CMBL, CMC2, CMYA5, CNBP, CNOT6L, COA1, COG4, COL18A1, COMMD10, COP1, CORO2A, COX6A1, COX6C, CSDE1, CST3,
CTNND2, CUTA, CXXC5, CYP24A1, CYTH1, CYTH3, DCAF7, DCBLD2, DDX18, DDX3X, DEK, DENND1A, DENND4A, DLG5, DMXL2, DNMBP, DSCAM, DSPP, DTX3L, DYNC1H1, EAPP, EDEM3, EEF1A1, EEF2, EEIG1,
EFR3A, EGFL7, EIF2AK2, ELAPOR1, ELK4, ELOF1, ELP2, EMC10, ENTREP1, EP400, EPHA4, EPS15, ERBB3, ERC2, ESR1, ETV6, EVL, EXD3, EXT1, FAM120A, FANCC, FBXL17, FCHSD2, FIGN, FNIP1,
FOXA1, FREM2, FXYD3, GAPDH, GAPVD1, GINM1, GLRA3, GLRX3, GMDS, GNA14, GNPNAT1, GOLGB1, GOLPH3, GPRC5A, GREB1, GRID1, GRINA, GSE1, GSK3B, GXYLT1, H3-3B, HEATR6, HELLS, HELZ2, HERC1,
HERC6, HEXA, HIPK3, HNRNPAB, HNRNPDL, HNRNPU, HSCB, HSP90AB1, HSPB1, HSPH1, IFI27, IFI6, IFIH1, IFITM3, IGF1R, IMMP2L, INO80D, INPP4B, INTS7, INVS, IREB2, IRS1, ISG15, ITPK1, JAK1,
JAK2, KAT6B, KCND3, KDELR1, KDM5A, KIAA0586, KIAA1217, KIDINS220, KIF13A, KMT2A, KMT2C, KPNA2, KPNB1, KRIT1, KRT18, KRT19, KYNU, LARS2, LDAF1, LDLR, LDLRAD3, LEO1, LOC112694756, LONP2, LRP11,
LRRC58, LYPLA1, MACROH2A1, MADD, MAF1, MAML3, MAP3K1, MARCHF1, MAVS, MBNL1, MBOAT2, MCC, MDGA2, MDM2, MED13, METRN, MGST1, MLPH, MREG, MRPL11, MRRF, MTDH, MYO5A, NAE1, NALF1,
NCKAP5, NECAB1, NEO1, NGLY1, NHP2, NIPBL, NR2F2, NRIP1, NSMAF, NUCKS1, NUDCD3, OAS3, OPA3, OXLD1, PABPC1, PABPC4, PAPSS2, PARD6B, PARP14, PAXBP1, PBLD, PBX1, PCM1, PCNX2, PDPR,
PDZRN3, PFKL, PGR, PHC3, PHF21A, PHIP, PHTF1, PHYKPL, PIAS1, PIK3C2A, PIK3CB, PIP4K2A, PISD, PLEKHA4, PLEKHA8, PLIN3, PMP22, POGZ, POLA1, POLR3A, POTEF, POU2F1, PPL, PPM1E, PPP2R3A,
PPP3CA, PPY, PRDM2, PRDX5, PRKAR1A, PRKCSH, PRKD2, PRKG1, PROC, PRPF38B, PRR11, PRR14L, PRRC2B, PSMA7, PSMB7, PSMC3, PTK2, PTMA, PTPRK, PURA, PURB, RAB30, RAB31, RABGAP1, RABGAP1L,
RAD21, RAD23A, RAD51C, RAD9A, RALGAPA2, RBM17, RBMS1, RC3H2, RDX, RERE, REST, REV3L, RFX7, RHOBTB3, RIGI, RIN2, RNF115, RNF13, RNF150, RNF38, RNFT1, ROCK1, RPL11, RPL12, RPL13A,
RPL18, RPL19, RPL23, RPL38, RPL39, RPLP0, RPS23, RPS3, RPS6, RPS8, S100A11, SACK1B, SCAF11, SCAPER, SCARB2, SCD, SCUBE2, SEMA3C, SERINC3, SERP1, SETDB1, SETX, SFXN2, SGCG, SH3BP5,
SHISA5, SIDT1, SIL1, SIPA1L1, SKAP2, SLC16A14, SLC25A24, SLC25A43, SLC35E2B, SLC38A1, SLC38A2, SLC39A11, SLC39A6, SLC41A2, SLC4A7, SLC7A2, SLC9A8, SLX4IP, SMIM14, SORT1, SPCS1, SPG11, SPIDR, SPTSSB, SRPK2,
SRSF1, SRSF11, SSH1, ST3GAL2, ST8SIA6, STAT1, STRN, STX16, SULF2, SUMO2, SYNJ2BP, SYTL2, TAF10, TANK, TAOK1, TARS2, TBC1D22A, TBC1D5, TBC1D9, TBL1XR1, TET1, TET2, TFAP2C, THSD4, TICRR,
TLK2, TM9SF4, TMEM120B, TMEM135, TMEM164, TMEM64, TMEM9B, TMSB4X, TNKS2, TOGARAM1, TOMM70, TOP2A, TPI1, TPT1, TRA2B, TRIM14, TRIM25, TRIM44, TRIM56, TRIOBP, TRPC4AP, TRPS1, TTC3, TTC8, TUBGCP2,
TUG1, TXNDC16, TXNIP, UBE2E1, UBE2L3, UBR4, UBTF, UBXN4, UCP2, UGCG, UGDH, UGGT2, UPF3B, UQCRFS1, USP7, UTRN, VEGFB, VEZF1, VKORC1, VPS13B, VSIG10, VTA1, WASF2, WDFY3, WDR33,
WDR43, WDR59, WDR73, WNK1, XBP1, YLPM1, YWHAB, ZC3HAV1, ZDHHC12, ZFP64, ZFYVE21, ZMYM2, ZMYND8, ZNF106, ZNF148, ZNF217, ZNF33A, ZNF43, ZNF512B, ZNF592, ZNF703, ZNF714, ZNF91, ZNFX1

Down-regulated or lower (498):
EPS15L1, DYM, PUM2, CCN5, IPO11, RRM2, JARID2, TIAM1, TCERG1, GPC6, FAM222B, BSG, SPIRE1, PTDSS1, TNPO2, AP3D1, TMTC2, NUCB1, SLC12A9, N4BP2L2, SDK1, ORC5, CPNE3, TAGLN2, MACROD2,
HSPA5, AOPEP, XPO7, FLNA, TXN2, PPRC1, CDC42SE2, PHACTR4, ITGAV, GIPC1, RCOR1, CPLANE1, BCAS3, ATP6V0E1, ZNF124, FOXK1, SND1, TFF1, EIF4G1, LRPPRC, TOB2, DCDC2, TMLHE, ETFA, DPP8,
RBM47, POLA2, LRBA, COL12A1, DPEP2, LDLRAD4, COPS6, DNAJC1, CHEK2, CCAR1, RANBP9, REPS1, STX8, SPOP, R3HDM2, MDN1, SETBP1, STIP1, EPB41L1, PCMT1, WWOX, ABCA2, SPTAN1, ALCAM, PPIB,
NUP155, LARP1, HOOK2, SMG6, ZCCHC7, KIF3B, APPBP2, ATP11C, LTAP1, RAB10, ITPKC, RNASE3, DLG1, RGS6, FER, TEX14, SF3B4, DIAPH1, UNK, PTBP2, SRBD1, MACO1, NFX1, SLC19A2, NAA15,
HS6ST3, BRIP1, PRKAR1B, TCF25, UBR2, RPRD2, SPNS1, XXYLT1, MAPK8, TTC28, LLGL2, ZFAND3, NRG3, LGALS3BP, PTPRG, TUBB, RPL7A, BICD1, CRK, VPS39, IPO9, DCAF10, ZDHHC20, PLXNA4, PXDN,
TTC39C, BRI3BP, AMBRA1, CCNI, PCGF6, CCDC88C, MED13L, ADAM10, TMPRSS4, FANCA, GNAQ, DNAJC22, EXOC6B, ATXN2L, PHLPP2, GNPDA1, FRYL, CYRIB, CBFA2T2, AKAP13, NCOA2, MCM3AP, DSTN, CLTC, GMCL1,
PRPF6, EMC2, USP43, KCTD20, HERC4, MAP3K9, NEDD4L, LARGE1, PTGES3, PAXIP1, TAF1, CYBA, FBXL18, RPL35, MAP4K3, ZNF335, CSNK2A2, AAK1, PKP4, MRPL13, CENPF, TRIM33, KLHL22, TEP1, CAMKMT,
ZNF292, VGLL4, USP9X, NECTIN2, RRAS2, PLCB1, RPS10, XPO1, NRF1, RFWD3, UBE2H, PAPOLA, SUPT16H, NUP210, NHSL1, ATP6V1E1, PCDH7, PIGU, KIAA0232, IQCE, PREX1, TRERF1, ZFR, CKAP2, CNOT10,
EEF2K, HS6ST1, COBL, SMG5, EMSY, FBXO11, SMURF2, PTPRA, GPATCH8, NEDD4, NCKAP1, TMEM245, FARSA, SMYD3, ATRAID, DAPK3, PIEZO1, PPM1H, MACROD1, TRIO, SPATS2, PPHLN1, SEMA4D, GRB2, ASCC2,
CALCR, UPF2, SLC25A25, TM9SF3, NAA35, MAPK9, RAPGEF1, CADM1, SLMAP, MYH9, FGF12, CAMK2G, RHEB, FOXK2, GATA3, SNX1, DDX41, TRPM7, CLIP1, FBXO34, CHID1, PAFAH1B1, NCAPG2, KYAT3, DLGAP4,
LRPAP1, RAB11FIP3, SNRPA, GABPB1, SLC1A5, KCMF1, HIVEP3, RPS5, XPO5, LIN52, CD81, SMAD3, PAWR, ARID4B, ASAP1, SUMF2, ITSN2, TMSB10, ADGRV1, SLC24A3, ESYT1, CDYL, SLC39A1, ZNRF1, TOP3A,
DTNA, NSMCE2, TRIM37, SLC25A29, LMNB1, LRP1B, LSM14A, RPL37, GNAS, NELFE, GID8, ERBB4, CADPS2, TLE1, ECPAS, KDM4C, BUD23, CELF1, SYAP1, ERBIN, MTMR3, PPP4R1, DCAF4, LYPD6, RAP1GDS1,
CDH18, CERS6, ANXA2, PAN3, CDR2, STAU1, FDPS, MAPK1IP1L, VMP1, SLC25A2, PRLR, GLS2, ERCC1, PBX3, SLC6A14, GREB1L, APBB2, NAV1, MAML1, IDE, UBAP2, ENOSF1, LGALS3, YY1AP1, TSC22D2,
CNKSR3, SRSF4, XRCC2, WWC1, NUMB, APOD, CA12, CTSD, TRA2A, EIF3E, MSI2, TRNT1, MARCHF6, HSP90AA1, ARIH1, PPDPF, ECE1, TGFB2, PRKDC, CAPRIN1, POLR1A, CAPZB, MARK4, ZFX, DLGAP3,
NR3C1, YWHAE, WDR20, NSRP1, ZSWIM6, ATAD3A, LPP, ATP1B1, RNF4, FRS2, AREG, CEP350, WWP1, ERCC3, KDM2A, DOP1B, PPP4R3A, MAP3K3, BCL2, CSTPP1, FAM177A1, REEP3, ICA1, DYNC1LI2, FOXP1,
CCDC91, SAFB2, ROCK2, PRICKLE2, NFAT5, MCM4, DPM1, MIDEAS, RPAP2, MACC1, SPATA7, VRK1, RAB6A, LMTK2, NPAS3, RPLP1, KRT8, TAPBP, SFTPA2, OLA1, SQLE, BRD4, LY6E, NHS, LYPD6B,
HM13, CELSR1, EXOC4, RAB28, STK24, SKA2, COX5B, SMURF1, SSBP3, PPP1R12A, RPS6KB1, RAB22A, TACSTD2, CDK13, GRHL2, FANCI, ATP2A2, RBM39, ZNF609, BTBD7, SLC39A9, CABIN1, PLEKHA7, TRIP12, UBE2D2,
MBD5, PFKP, EIF4A1, ANK3, UBE2G2, B4GALT1, EIF2A, FAU, TAF3, TNK2, RTF1, TMX1, ZNF789, OSBPL1A, RHOA, KTN1, PTPRF, EIF2S1, RPS11, VCL, ITCH, ATP13A3, TPM4, DNM2, STT3B,
MRTFA, BIRC6, AGAP1, ZNF566, BAZ1A, IGFBP5, SPG7, CAPZA1, CD151, SHANK2, PRKRIP1, TUBD1, INSR, PACS1, TBCD, PARD3B, RNPS1, STX6, PPP2R5E, SSR3, GOLGA1, MGRN1, DICER1, NR6A1, TGOLN2,
TOM1L2, PPP1R13B, CSTF3, PKIB, PDE7A, KHDRBS1, TMOD3, CLPTM1, TRMT2B, UBE2K, GPBP1, PIP5K1A, SLC31A1, CENPP, SNX5, KDM5B, SLC20A2, RTN3, PDIA6, ZFHX3, RBM6, INO80, HCFC1

Gene set: MCF7 PIRARUBICIN 100NM 24H
